Organism: Homo sapiens
Source: Harmonizome dataset CMAP Signatures of Differentially Expressed Genes for Small Molecules
Set type: small molecule perturbation
Association: gene-small molecule associations by differential expression of gene following small molecule perturbation
Measurement: gene expression by microarray

Increased expression (100):
USP20, KIAA0040, ZNF34, CLIC2, TNFAIP3, IGHMBP2, HLA-E, PLXND1, ZFTA, DNAJB12, ADGRL1, NPC1, MOCS1, EMID1, EDNRA, DCTN1, FLOT1, PRDM2, CD40, TICAM1, PADI3, USP9Y, HOXA4, OXCT2, CHKB,
RECQL5, C1orf105, HIVEP3, HCFC1, STAT5B, GSPT1, SAYSD1, INO80B, PAX4, POLR2A, PARG, MET, DAPK2, GRK2, FGF5, TNS1, SOD2, SLC39A9, PMCHL1, PIK3CD, SPTBN1, TTC38, FN1, KIF26B, FRS3,
LAT2, SIM2, TGM2, ALDH4A1, MEAK7, ELK3, COL11A2, COL5A2, WDR62, GNRHR, MMP16, ZNF287, HOXB6, EXOSC2, HMGA1, NFATC1, CLBA1, EHBP1L1, ADCY6, URB1, FAM174B, LZTR1, GPER1, PIDD1, SETD1B,
NCAPH2, GALNT12, PDE4DIP, PLCD1, OR7A10, MCOLN1, DUSP13B, CLCN6, AKAP8L, KREMEN2, PIGQ, ZNF350, SHOX2, CD6, FSCN1, GSAP, AMT, INPP5J, RASA3, DNAH17, PPP1R9A, RNF5, RTEL1, PLEKHM2, MST1R

Decreased expression (97):
- RBL1 (RB transcriptional corepressor like 1)
- STMN3 (stathmin 3)
- GASK1B (golgi associated kinase 1B)
- CORO7 (coronin 7)
- UBE2L6 (ubiquitin conjugating enzyme E2 L6)
- BST2 (bone marrow stromal cell antigen 2)
- C22orf46P (chromosome 22 open reading frame 46, pseudogene)
- LOC202181
- GTF2A1 (general transcription factor IIA subunit 1)
- SPTLC3 (serine palmitoyltransferase long chain base subunit 3)
- SECTM1 (secreted and transmembrane 1)
- LIF (LIF interleukin 6 family cytokine)
- H4C3 (H4 clustered histone 3)
- CGA (glycoprotein hormones, alpha polypeptide)
- TCHH (trichohyalin)
- SLC2A8 (solute carrier family 2 member 8)
- POTEKP (POTE ankyrin domain family member K, pseudogene)
- ZNF813 (zinc finger protein 813)
- CD83 (CD83 molecule)
- RFXAP (regulatory factor X associated protein)
- RIPK4 (receptor interacting serine/threonine kinase 4)
- CORT (cortistatin)
- MEFV (MEFV innate immunity regulator, pyrin)
- HS1BP3 (HCLS1 binding protein 3)
- KRT8P12 (keratin 8 pseudogene 12)
- ZNF573 (zinc finger protein 573)
- DYRK3 (dual specificity tyrosine phosphorylation regulated kinase 3)
- LZTS3 (leucine zipper tumor suppressor family member 3)
- DCAF13 (DDB1 and CUL4 associated factor 13)
- ZNF254 (zinc finger protein 254)
- ZNF675 (zinc finger protein 675)
- B3GNT3 (UDP-GlcNAc:betaGal beta-1,3-N-acetylglucosaminyltransferase 3)
- PLXNA3 (plexin A3)
- STAG3L4 (STAG3 cohesin complex component like 4 (pseudogene))
- CCP110 (centriolar coiled-coil protein 110)
- MRPL52 (mitochondrial ribosomal protein L52)
- GPX2 (glutathione peroxidase 2)
- BCOR (BCL6 corepressor)
- MUM1
- MAPKBP1 (mitogen-activated protein kinase binding protein 1)
- PLA2G4C (phospholipase A2 group IVC)
- ELOVL4 (ELOVL fatty acid elongase 4)
- CNPY3 (canopy FGF signaling regulator 3)
- DVL1 (dishevelled segment polarity protein 1)
- FAAP24 (FA core complex associated protein 24)
- SCHIP1 (schwannomin interacting protein 1)
- POM121 (POM121 transmembrane nucleoporin)
- TRPM4 (transient receptor potential cation channel subfamily M member 4)
- USP27X (ubiquitin specific peptidase 27 X-linked)
- IREB2 (iron responsive element binding protein 2)
- FBRS (fibrosin)
- NME5 (NME/NM23 family member 5)
- PRELID3A (PRELI domain containing 3A)
- FBXW12 (F-box and WD repeat domain containing 12)
- GALE (UDP-galactose-4-epimerase)
- GAMT (guanidinoacetate N-methyltransferase)
- NHERF2 (NHERF family PDZ scaffold protein 2)
- VCPIP1 (valosin containing protein interacting protein 1)
- BAG4 (BAG cochaperone 4)
- TUBA3C (tubulin alpha 3c)
- MTERF1 (mitochondrial transcription termination factor 1)
- SCD5 (stearoyl-CoA desaturase 5)
- EHHADH (enoyl-CoA hydratase and 3-hydroxyacyl CoA dehydrogenase)
- H2AC13 (H2A clustered histone 13)
- RAB30 (RAB30, member RAS oncogene family)
- VPS33A (VPS33A core subunit of CORVET and HOPS complexes)
- NOL10 (nucleolar protein 10)
- EMSY (EMSY transcriptional repressor, BRCA2 interacting)
- USB1 (U6 snRNA biogenesis phosphodiesterase 1)
- TCP10L3 (t-complex 10 like 3 (pseudogene))
- PIBF1 (progesterone immunomodulatory binding factor 1)
- MGC12488
- VGF (VGF nerve growth factor inducible)
- SHARPIN (SHANK associated RH domain interactor)
- MAP9 (microtubule associated protein 9)
- ADGRG2 (adhesion G protein-coupled receptor G2)
- TMEM183A (transmembrane protein 183A)
- NCALD (neurocalcin delta)
- S100A9 (S100 calcium binding protein A9)
- ZNF83 (zinc finger protein 83)
- RGS2 (regulator of G protein signaling 2)
- CTAGE9 (CTAGE family member 9)
- RFTN1 (raftlin, lipid raft linker 1)
- SEMA4D (semaphorin 4D)
- KDM5C (lysine demethylase 5C)
- CILK1 (ciliogenesis associated kinase 1)
- FLCN (folliculin)
- HDAC5 (histone deacetylase 5)
- EAF2 (ELL associated factor 2)
- RCN1 (reticulocalbin 1)
- NUDT18 (nudix hydrolase 18)
- H2AC14 (H2A clustered histone 14)
- CCDC25 (coiled-coil domain containing 25)
- SPSB1 (splA/ryanodine receptor domain and SOCS box containing 1)
- IRF2BP1 (interferon regulatory factor 2 binding protein 1)
- RASAL1 (RAS protein activator like 1)
- NDUFB6 (NADH:ubiquinone oxidoreductase subunit B6)

Set: pyrithyldione-6801
